Organism: Homo sapiens
Source: Harmonizome dataset LINCS L1000 CMAP Signatures of Differentially Expressed Genes for Small Molecules
Set type: small molecule perturbation
Association: gene-small molecule associations by differential expression of gene following small molecule perturbation
Measurement: gene expression by L1000 assay

Increased expression (52):
- 1060P11.3
- A2M (alpha-2-macroglobulin)
- ADAMDEC1 (ADAM like decysin 1)
- ALOX5AP (arachidonate 5-lipoxygenase activating protein)
- ATP11B (ATPase phospholipid transporting 11B (putative))
- BBOX1 (gamma-butyrobetaine hydroxylase 1)
- CCL19 (C-C motif chemokine ligand 19)
- CCL5 (C-C motif chemokine ligand 5)
- CD2 (CD2 molecule)
- CD8A (CD8 subunit alpha)
- CDK19 (cyclin dependent kinase 19)
- CHI3L1 (chitinase 3 like 1)
- CLU (clusterin)
- COL3A1 (collagen type III alpha 1 chain)
- CST7 (cystatin F)
- CXCL10 (C-X-C motif chemokine ligand 10)
- CXCL13 (C-X-C motif chemokine ligand 13)
- CXCL9 (C-X-C motif chemokine ligand 9)
- CXCR4 (C-X-C motif chemokine receptor 4)
- DSTN (destrin, actin depolymerizing factor)
- ENPP2 (ectonucleotide pyrophosphatase/phosphodiesterase 2)
- GBP1 (guanylate binding protein 1)
- IGFBP2 (insulin like growth factor binding protein 2)
- IGHM (immunoglobulin heavy constant mu)
- IGKC (immunoglobulin kappa constant)
- IGKV1-5 (immunoglobulin kappa variable 1-5)
- IGL (immunoglobulin lambda locus)
- JCHAIN (joining chain of multimeric IgA and IgM)
- KLK5 (kallikrein related peptidase 5)
- KLK6 (kallikrein related peptidase 6)
- LAMP3 (lysosome associated membrane protein 3)
- LDB3 (LIM domain binding 3)
- LOC100505650
- LTF (lactotransferrin)
- LUM (lumican)
- MAOB (monoamine oxidase B)
- NEB (nebulin)
- NIBAN1 (niban apoptosis regulator 1)
- PTGDS (prostaglandin D2 synthase)
- PTN (pleiotrophin)
- RNH1 (ribonuclease/angiogenin inhibitor 1)
- S100A8 (S100 calcium binding protein A8)
- SERPINB5 (serpin family B member 5)
- SLPI (secretory leukocyte peptidase inhibitor)
- SOX9 (SRY-box transcription factor 9)
- SPARCL1 (SPARC like 1)
- SRGN (serglycin)
- TGM4 (transglutaminase 4)
- TM4SF1 (transmembrane 4 L six family member 1)
- TMOD1 (tropomodulin 1)
- TNFSF10 (TNF superfamily member 10)
- VAV3 (vav guanine nucleotide exchange factor 3)

Decreased expression (39):
- ADD3 (adducin 3)
- ATP1A1 (ATPase Na+/K+ transporting subunit alpha 1)
- BACE2 (beta-secretase 2)
- BID (BH3 interacting domain death agonist)
- CCND2 (cyclin D2)
- CEACAM5 (CEA cell adhesion molecule 5)
- CEACAM6 (CEA cell adhesion molecule 6)
- CLDN1 (claudin 1)
- COL10A1 (collagen type X alpha 1 chain)
- COL1A1 (collagen type I alpha 1 chain)
- CXCL8 (C-X-C motif chemokine ligand 8)
- CYP1B1 (cytochrome P450 family 1 subfamily B member 1)
- DDX21 (DExD-box helicase 21)
- DHRS2 (dehydrogenase/reductase 2)
- ELF1 (E74 like ETS transcription factor 1)
- GOLT1B (golgi transport 1B)
- GPX7 (glutathione peroxidase 7)
- GSTM3 (glutathione S-transferase mu 3)
- IGFBP5 (insulin like growth factor binding protein 5)
- IL6ST (interleukin 6 cytokine family signal transducer)
- MFAP5 (microfibril associated protein 5)
- MMD (monocyte to macrophage differentiation associated)
- NBPF10 (NBPF member 10)
- NUP93 (nucleoporin 93)
- PTX3 (pentraxin 3)
- RAB11FIP1 (RAB11 family interacting protein 1)
- RPIA (ribose 5-phosphate isomerase A)
- SGCE (sarcoglycan epsilon)
- SLC20A1 (solute carrier family 20 member 1)
- SRRM2 (serine/arginine repetitive matrix 2)
- STC1 (stanniocalcin 1)
- SYBU (syntabulin)
- TBC1D4 (TBC1 domain family member 4)
- TCN1 (transcobalamin 1)
- TFPI2 (tissue factor pathway inhibitor 2)
- TMF1 (TATA element modulatory factor 1)
- TNFRSF10B (TNF receptor superfamily member 10b)
- XPNPEP1 (X-prolyl aminopeptidase 1)
- ZC3H13 (zinc finger CCCH-type containing 13)

Gene set: BRD-K96147838_5-bromo-2-(4-(tert-butyl)benzamido)-4-chlorobenzoic acid KUC107591N_HA1E_6.0_h_10.0_um
